Organism: Homo sapiens
Source: Harmonizome dataset CMAP Signatures of Differentially Expressed Genes for Small Molecules
Set type: small molecule perturbation
Association: gene-small molecule associations by differential expression of gene following small molecule perturbation
Measurement: gene expression by microarray

Increased expression (100):
- ME1 (malic enzyme 1)
- GCLM (glutamate-cysteine ligase modifier subunit)
- MTUS1 (microtubule associated scaffold protein 1)
- DNAJB4 (DnaJ heat shock protein family (Hsp40) member B4)
- P2RY1 (purinergic receptor P2Y1)
- FADS3 (fatty acid desaturase 3)
- MCL1 (MCL1 apoptosis regulator, BCL2 family member)
- GADD45B (growth arrest and DNA damage inducible beta)
- CXCL3 (C-X-C motif chemokine ligand 3)
- NEAT1 (nuclear paraspeckle assembly transcript 1)
- HES1 (hes family bHLH transcription factor 1)
- HSPA6 (heat shock protein family A (Hsp70) member 6)
- H2AC16 (H2A clustered histone 16)
- PTGS2 (prostaglandin-endoperoxide synthase 2)
- HSPA1A (heat shock protein family A (Hsp70) member 1A)
- GEM (GTP binding protein overexpressed in skeletal muscle)
- HSPA2 (heat shock protein family A (Hsp70) member 2)
- MMP19 (matrix metallopeptidase 19)
- FTH1 (ferritin heavy chain 1)
- MIR22HG (MIR22 host gene)
- PPP1R15A (protein phosphatase 1 regulatory subunit 15A)
- TUBB2A (tubulin beta 2A class IIa)
- IDI2-AS1 (IDI2 antisense RNA 1)
- GNAS (GNAS complex locus)
- GABARAPL1 (GABA type A receptor associated protein like 1)
- MAFB (MAF bZIP transcription factor B)
- NFKB2 (nuclear factor kappa B subunit 2)
- DNAJB1 (DnaJ heat shock protein family (Hsp40) member B1)
- IER3 (immediate early response 3)
- IL1R1 (interleukin 1 receptor type 1)
- IL1B (interleukin 1 beta)
- TNFAIP6 (TNF alpha induced protein 6)
- FTH1P5 (ferritin heavy chain 1 pseudogene 5)
- ARC (activity regulated cytoskeleton associated protein)
- BAMBI (BMP and activin membrane bound inhibitor)
- TRIM25 (tripartite motif containing 25)
- HEXIM1 (HEXIM P-TEFb complex subunit 1)
- KLF4 (KLF transcription factor 4)
- ID2 (inhibitor of DNA binding 2)
- NFKBIA (NFKB inhibitor alpha)
- SERPINH1 (serpin family H member 1)
- ANXA2P2 (annexin A2 pseudogene 2)
- EGR3 (early growth response 3)
- IL24 (interleukin 24)
- ATP1B1 (ATPase Na+/K+ transporting subunit beta 1)
- HSPA4L (heat shock protein family A (Hsp70) member 4 like)
- TENT5C (terminal nucleotidyltransferase 5C)
- SGK1 (serum/glucocorticoid regulated kinase 1)
- CXCL8 (C-X-C motif chemokine ligand 8)
- SERPINE1 (serpin family E member 1)
- JUN (Jun proto-oncogene, AP-1 transcription factor subunit)
- BIRC3 (baculoviral IAP repeat containing 3)
- EGR4 (early growth response 4)
- ABCA1 (ATP binding cassette subfamily A member 1)
- BAG3 (BAG cochaperone 3)
- IER5 (immediate early response 5)
- H2AC8 (H2A clustered histone 8)
- DUSP4 (dual specificity phosphatase 4)
- EGR2 (early growth response 2)
- NR4A2 (nuclear receptor subfamily 4 group A member 2)
- STON1 (stonin 1)
- ANXA2 (annexin A2)
- H2BC8 (H2B clustered histone 8)
- SAT1 (spermidine/spermine N1-acetyltransferase 1)
- SLC7A11 (solute carrier family 7 member 11)
- MARCKS (myristoylated alanine rich protein kinase C substrate)
- NQO1 (NAD(P)H quinone dehydrogenase 1)
- FCMR (Fc mu receptor)
- THBS1 (thrombospondin 1)
- BTG2 (BTG anti-proliferation factor 2)
- PHLDA1 (pleckstrin homology like domain family A member 1)
- IFI30 (IFI30 lysosomal thiol reductase)
- FOSB (FosB proto-oncogene, AP-1 transcription factor subunit)
- RPL13P5 (ribosomal protein L13 pseudogene 5)
- CCN3 (cellular communication network factor 3)
- SOX4 (SRY-box transcription factor 4)
- EGR1 (early growth response 1)
- HTATIP2 (HIV-1 Tat interactive protein 2)
- RHOB (ras homolog family member B)
- CXCL2 (C-X-C motif chemokine ligand 2)
- FKBP4 (FKBP prolyl isomerase 4)
- CREM (cAMP responsive element modulator)
- PCDH9 (protocadherin 9)
- POPDC3 (popeye domain cAMP effector 3)
- HEY1 (hes related family bHLH transcription factor with YRPW motif 1)
- HMOX1 (heme oxygenase 1)
- SQSTM1 (sequestosome 1)
- ICAM1 (intercellular adhesion molecule 1)
- DUSP2 (dual specificity phosphatase 2)
- BCL6 (BCL6 transcription repressor)
- DUSP1 (dual specificity phosphatase 1)
- CDKN1C (cyclin dependent kinase inhibitor 1C)
- DNAJA1 (DnaJ heat shock protein family (Hsp40) member A1)
- HSPB1 (heat shock protein family B (small) member 1)
- HSPH1 (heat shock protein family H (Hsp110) member 1)
- H2AC17 (H2A clustered histone 17)
- RIT1 (Ras like without CAAX 1)
- EIF5 (eukaryotic translation initiation factor 5)
- KYNU (kynureninase)
- CHORDC1 (cysteine and histidine rich domain containing 1)

Decreased expression (99):
LRRK1, KIF4A, TMA16, HELLS, FLT3, WDR7, GPR65, GPHN, LGR4, CIAO3, HK2, TASP1, TRIM66, DPY19L2P2, DDHD2, TMEM254, CSTPP1, ETAA1, PMS1, MAK16, KCNN2, ASB13, RBL1, RPP25, WDR43,
LY75, SLITRK5, CLGN, SLC38A12, MXD3, CORO7, BAHCC1, COX16, BARD1, MYC, GPD1L, PCYT2, SOX12, HNRNPA3P1, PIEZO1, NLRX1, TET3, SLC20A2, HILPDA, UNG, CBR4, ZNF529, CBFA2T3, KIF21B, ZNF696,
METTL8, TIMM17B, RPS6KA2, DYNC2H1, PCK2, ZNF512B, RHOBTB1, EPHB6, RHOBTB2, AIRIM, COQ2, DDX60, MRM1, ADORA3, PBK, MANSC1, BACE1, NIPAL2, THEM6, EEF2KMT, TTC13, GINS2, TMEM120B, SLC25A23, CDC7,
FANCF, PARN, DGLUCY, FANCC, POLA2, MCM3, HERC2, SIDT1, IMPACT, OR7E47P, HIVEP3, GPR19, TTLL1, SYNE3, WDR62, NHLRC2, DTL, RPIA, TSPOAP1, POGK, JADE1, LIG1, TEDC2, PIK3C2B

Gene list: menadione-2439
